Organism: Homo sapiens
Source: Enrichr library LINCS L1000 Chem Pert
Set type: genes differentially expressed after treatment with a drug or compound
Resource: https://clue.io/

Up-regulated or higher (66):
KCTD7, ATP6V0E1, ELAVL2, IFNW1, NPRL3, TCP11L1, TLR5, DTNA, EIF2B3, KIF3B, HAVCR1, ITCH, H2BC8, AASS, TAPBPL, CTSE, IL16, DTX2, DNTTIP2, RBCK1, APOBEC3A, CTSL, FGFR4, P2RY14, SPICE1,
TJAP1, NRSN2, EMG1, ISL1, ETF1, C11orf71, MRPL15, KCND3, ZNF33B, DNMT1, ABI2, ADAM17, INO80B, YME1L1, TBC1D1, AAK1, ITGB1BP1, P2RY2, PRCP, NAV2, TEX10, OSBPL7, ARL4A, ENC1, PPP1CA,
SIGLEC8, OXA1L, ARSD, ALG12, NRTN, CLIP1, CAPN10, NTRK2, CCND2, PLPBP, CASKIN2, KIF1C, IFNGR1, CYP1A2, IDH3A, LOC440434

Down-regulated or lower (47):
AHNAK, AKR1C1, AP3S2, ARHGAP15, ATRX, B4GALT4, BABAM2, BAD, BCAN, BGN, CCNF, CCPG1, CDK10, CEBPE, CENPM, CEP135, CHKA, CLASP2, CLDN7, COL8A1, CTRB2, CYP2A7, DHRS2, EHD1, ESRP2,
FAM13A, GAP43, GNAI2, GUCY1B1, GUCY1B2, HADHA, HCG4, HOXA11, HSPH1, ICAM1, LPGAT1, MELK, NCK2, NPC1, PSMC6, REX1BD, RPL39L, RPN1, SZRD1, TMCO1, ZNF287, ZNF586

Gene set: CPC014 PC3 6H-hy-11004-10.0
